Gene set: CPC008 HT29 6H-kuc103875 kuc103875n-10.0
Species: Homo sapiens
Database: Enrichr library LINCS L1000 Chem Pert
Set type: genes differentially expressed after treatment with a drug or compound
Resource: https://clue.io/

Up-regulated or higher (13):
- CYP4B1 (cytochrome P450 family 4 subfamily B member 1)
- APEH (acylaminoacyl-peptide hydrolase)
- DPYD (dihydropyrimidine dehydrogenase)
- AP3S2 (adaptor related protein complex 3 subunit sigma 2)
- CLN5 (CLN5 lysosomal BMP synthase)
- INHBA (inhibin subunit beta A)
- EHD1 (EH domain containing 1)
- ATXN7L1 (ataxin 7 like 1)
- UTP25 (UTP25 small subunit processome component)
- CHERP (calcium homeostasis endoplasmic reticulum protein)
- DNAH3 (dynein axonemal heavy chain 3)
- CCL19 (C-C motif chemokine ligand 19)
- ABHD5 (abhydrolase domain containing 5, lysophosphatidic acid acyltransferase)

Down-regulated or lower (18):
- ALG12 (ALG12 alpha-1,6-mannosyltransferase)
- ARID4B (AT-rich interaction domain 4B)
- CDC14A (cell division cycle 14A)
- CEP104 (centrosomal protein 104)
- DNAJC6 (DnaJ heat shock protein family (Hsp40) member C6)
- HTR3A (5-hydroxytryptamine receptor 3A)
- ID3 (inhibitor of DNA binding 3)
- ID4 (inhibitor of DNA binding 4)
- IL22RA1 (interleukin 22 receptor subunit alpha 1)
- KRT31 (keratin 31)
- LMO4 (LIM domain only 4)
- NPR2 (natriuretic peptide receptor 2)
- PLEKHH3 (pleckstrin homology, MyTH4 and FERM domain containing H3)
- PRKG1 (protein kinase cGMP-dependent 1)
- PRPF18 (pre-mRNA processing factor 18)
- PTGDR (prostaglandin D2 receptor)
- PTPRJ (protein tyrosine phosphatase receptor type J)
- TCF12 (transcription factor 12)
